Tcr Signals Tune Exert GSE129906 1
Homo sapiens, Enrichr library RNAseq Automatic GEO Signatures Human

Study: GSE129906
Set type: genes differentially expressed between conditions of a GEO RNA-seq study

Up-regulated or higher (250):
AARS1, ABTB2, ACO2, ACTR3, ADRM1, ADSL, AIFM2, AK4, AKR1A1, ALDOA, ANP32A, ANXA2, ARHGAP31, ARHGDIA, ARPC5L, ASNS, ATP2A2, B4GALT5, BACC1, BAK1, BATF, BCL2A1, BCL2L1, BHLHE40, BLM,
CARS1, CCDC71L, CCL20, CCR1, CD274, CD40LG, CD53, CDKN1A, CHAC1, CHPF, CIAO2B, CLIC1, COX17, CREM, CSTF2, CTC-303L1.1, CTH, CYCS, CYTIP, DARS1, DBI, DDX21, DESI1, DPP3, DUSP5,
DUSP6, EIF1, EIF2S2, EIF4G1, EIF5A, EIF6, ELL2, ELOA, EML5, ENO1, EPRS1, ETV3, FASLG, FBXO6, FDPS, FEZ1, FLOT1, FNDC3B, FRMD4B, FTH1, FURIN, G6PD, GADD45B, GARS1, GBE1,
GCH1, GNAI3, GNG2, GOT1, GPT2, GZMB, H2AZ1, H3-3B, HAPLN3, HAVCR2, HAX1, HERPUD1, HIF1A, HIGD1A, HK2, HMGCS1, HSPA13, HUWE1, HYOU1, IARS1, ICAM1, IDI1, IER3, IER5, IFNG,
IL23R, IL26, IL2RA, IL6ST, INSIG1, IRAK2, IRF4, IRF8, JAKMIP1, JUNB, KDELR2, KIF3B, LAG3, LDLR, LRP8, LTA, MAFF, MAFG, MAP3K8, MARS1, MCM6, MIF, MMD, MTHFD1L, MTHFD2,
MTMR2, MYL6, MYO1B, NAMPT, NARS1, NDFIP2, NDUFV2, NFE2L1, NFKB2, NFKBIA, NFKBIZ, NOMO2, NRAS, NSMF, NUP58, ODAPH, P2RX5, P4HA1, PCK2, PDCD10, PELO, PFKP, PFN1, PGAM1, PGK1,
PIM1, PIM2, PIM3, PKM, PMAIP1, PMVK, PPIF, PRDM1, PRDX1, PRMT1, PSAT1, PSMA1, PSMA6, PSMB2, PSMB3, PSMB4, PSMC1, PSMC3, PSMC4, PSMD1, PSMD11, PSMD14, PSME2, PTMS, PTPN2,
RAB21, RAB9A, RBBP7, RHBDD1, RNF145, RSL24D1, SARS1, SBNO2, SCD, SEC23B, SEC24A, SEC61B, SELENOK, SEMA7A, SERPINB1, SESN2, SFXN1, SGK1, SHMT2, SLC16A1, SLC1A4, SLC1A5, SLC2A3, SLC41A2, SLC43A3,
SLC4A10, SLC7A1, SMS, SNAPC1, SOCS1, SOCS3, SOD2, STAT4, STIP1, STK40, STX11, SUB1, SURF4, SYTL3, TANK, TARS1, TENT5C, TFRC, TICAM1, TIFA, TMSB10, TNF, TNFRSF18, TNFRSF9, TPD52,
TPI1, TPM4, TRAF4, TRIP10, TSEN15, TUBA1C, TUBE1, TWSG1, TXN, TYMP, UBALD2, UBE2A, UBE2N, ULBP1, UPP1, VASP, VAV1, VCP, VDAC1, VEGFA, VMP1, WARS1, XBP1, XPO5, ZC3H12A

Down-regulated or lower (250):
ABCA2, ABHD14B, ABHD15, ABHD17A, ABLIM1, ABTB1, ABTB3, ACSL6, ADA2, ADGRL1, ADRB2, AGAP1, AGO4, AK1, AKAP8L, ANXA2R, ARHGAP9, ARRDC2, ASAH1, ATM, ATP8A1, AUTS2, BBS2, BCL9L, BICRAL,
BRD3, BTBD2, BTN3A3, C3AR1, CALY, CAMK1D, CAMK2G, CBFA2T2, CBX7, CCDC85C, CD27, CD52, CDC25B, CDKN1B, CDKN2D, CERK, CHST12, CIDEB, CLSTN3, CNNM3, CNPY3, CPT1A, CREBRF, CRTAP, CTD-2207O23.3,
CTDSP2, CYTH3, DAPK2, DBP, DDB2, DDX17, DENND11, DPEP2, DPYD, DYRK2, EEIG1, EHMT2, ELAPOR1, EPB41, ERGIC1, EVL, F2R, FAM111A, FAM117A, FAM117B, FAM53B, FAM78A, FBXO32, FCMR, FKBP5,
FLT4, FLYWCH1, FRAT1, GCHFR, GDPD5, GIGYF1, GIMAP1, GPRASP1, HDAC5, HLA-E, HPS3, HSD17B11, IFNAR2, IL17RE, IL24, IL7R, INPP4A, IRAG2, IRS2, ITPKB, JADE2, JAML, KCTD7, KLF2, KLHL22,
KLHL24, KLRG1, LAPTM5, LAX1, LDLRAP1, LIME1, LL22NC03-24A12.9, LPCAT4, LRFN1, LRP1, LTBP3, LY9, MAN1B1, MANBA, MAST3, MCUB, MIDEAS, MIMS2, MMP24, MPP7, MPRIP, MVB12B, MXD4, NATD1, NDRG2,
NEO1, NHSL2, NLRC3, NMT2, NOL4L, NR1D1, NR1D2, NR3C2, NRIP1, NUAK2, NUMA1, PACS1, PACSIN1, PARP10, PARP8, PBXIP1, PCMTD1, PCMTD2, PCNX2, PDK2, PEX6, PHF12, PIK3IP1, PIP4K2B, PLA2G6,
PLAAT4, PLAC8, PLCD1, PLCL1, PLEKHA7, PLEKHG3, PLXND1, PPP2R5C, PRAG1, PRKAB2, PRKCA, PRR12, PRRC2B, RABGAP1L, RASA3, RASGRF2, RASGRP2, RBL2, RGS2, RNASEL, RNASET2, RNF166, RNF168, RNF44, RORC,
S1PR5, SAMD3, SARAF, SCML4, SCRN2, SELENOW, SEPTIN4, SEPTIN6, SEPTIN9, SESN1, SESN3, SETD2, SFXN3, SGSM2, SHFL, SHISA5, SIGIRR, SIPA1, SLA2, SLAMF6, SLC2A4RG, SLC35E2B, SLC6A6, SMIM14, SNAI3,
SNHG32, SNPH, SORL1, SPG11, SPSB3, STARD5, STK38, SUN1, TACC3, TAGAP, TBC1D10C, TBC1D17, TC2N, TCF7, TET1, THBS1, THRA, TLE1, TMEM204, TMEM63A, TMEM71, TMX4, TNK2, TRAM2, TRANK1,
TRBC1, TRGC2, TSC22D1, TSC22D3, TSHZ1, TTC3, TUT4, TYSND1, USP13, USP21, VAT1, WDR81, XPC, YPEL1, YPEL3, ZBTB16, ZBTB44, ZC3H6, ZFP36L2, ZFTRAF1, ZMYM3, ZNF226, ZNF276, ZNF740, ZNF775
